Organism: Mus musculus (genes given as human orthologs)
Source: Harmonizome dataset RummaGEO Gene Perturbation Signatures
Set type: gene perturbation
Association: gene-gene perturbation associations by differential expression of genes across RNA-seq samples from NCBI GEO
Measurement: gene expression by RNA-seq

Increased expression (409):
STOM, CEBPD, MEGF9, SLC2A10, MAB21L2, BMX, EYA1, ARSB, PRR18, TPSG1, LRP2BP, SGCA, ADAMTS12, PSD2, AADAC, LOC728743, TPO, RNF182, MINDY4, LRMDA, VWA2, PTPRO, SPATA6L, CPB2, RIT2,
TOX3, DNAH5, ART1, AMPD3, FAM131A, TUBAL3, SAXO2, NR0B2, GNG4, DEUP1, KRT72, TDRKH, ABCA13, GDPD3, EMILIN2, OR8I2, GP5, PURG, SNPH, DAB1, DUSP2, ARHGEF28, SLC2A9, OPRD1, S100A16,
OBSCN, GALNT17, ZNF169, PTGER3, TDRD7, COL6A6, ELAVL2, UNC5A, KRT84, TCAF1, LHX8, PDE4D, CHRNB2, FBXO10, PNMA8A, CCR3, RILPL1, TRO, FYB2, BEST3, CACNA1I, ONECUT1, OLFM4, PIWIL1, MOG,
ODAD2, VWDE, AFF3, AGR3, EPHA6, NPHP1, MANSC4, GFRA1, STAT4, UBE2R2, TDRD9, NOPCHAP1, TMEM114, S1PR3, PRDM1, LYPD3, PRR7, SYT16, MX1, DYNLT5, KCNK13, DOCK3, MARCO, CATSPER3, DAW1,
CFAP47, MYOM1, HS3ST5, SPMAP2L, ACOXL, MCUB, STK32B, LYPD6, FAM228A, CARD6, KIT, IZUMO1R, NALF1, C6orf118, C1QTNF5, C19orf85, CXorf66, VAV3, NICOL1, EPHX4, RHO, NCKAP1L, CD36, TNS1-AS1, EID1,
CACNA1H, TEKTL1, IRAG1, CCDC180, ZMAT4, TNNI3, BCO1, NR2E3, BEST2, NMU, HTR5A, FER1L5, ADM2, TUBB3, CLTRN, PRKCA, PLCB4, CNTNAP3, WDR5B, ADGRG6, PDZD7, TRPV4, CHST7, SAMD4A, PANX2,
RADX, ATP10A, EBI3, CXCL13, TTC9B, CD200, PCSK9, LHFPL1, MICALL2, SPAG16, SLC24A3, NEBL, PTPN22, FKBP14, TSGA10IP, UBA2, SLC17A2, MMP24, CYP7B1, CIMIP1, PRSS53, COX6A2, PDLIM3, TXNDC2, FEZF2,
TBX4, HEY1, CSMD1, MEIKIN, CADPS2, C20orf96, HIF3A, HECW1, MMD, SYNPO, DCLK2, SLC24A2, HIVEP3, SYBU, DBNDD1, SYTL2, ZC4H2, PODXL2, DBN1, ARMCX3, KBTBD11, TEX35, CCDC106, NME5, GALNT9,
NOS3, PLCB1, PTPRM, CCDC175, RIMS1, WFDC1, NAGLU, CBY3, OOSP2, HSF5, TNRC18, PRM2, HP, FGR, NPFFR2, ANKRD66, SAMD7, CHRNG, SPTLC3, SAXO1, FAM234B, SERPINB12, BCAS1, BMP6, PROC,
FSCB, GPC5, FAM120C, DDX25, MYOC, RHBG, IL20, MAT1A, IGFALS, ARHGEF37, LYPD6B, ASXL3, OCA2, C17orf58, C1orf146, IGSF8, TLR5, DHRS2, TRPC4, TMCO5A, FBXO40, PRELP, AADAT, SEMA6D, C8orf58,
SYT5, NR2E1, MAB21L1, SIDT1, CDH19, PNMT, MEI4, TMEM163, FIGLA, FBXL2, MARCHF3, HTRA4, EVX1, ELOVL2, TYMP, KIF26B, TNC, PKHD1, STEAP4, PPARA, HNF1B, ATP8A2, KCTD17, MAP2, PDHX,
TBPL2, IL10RB, DSEL, BICDL2, PPM1H, NPHP4, ADGRG1, TSLP, PRSS12, ACTN3, DSC3, XYLT1, PDE10A, GFRA4, ATP2B3, TAFA4, RFLNA, TBC1D30, KIAA1614, C2orf66, FBXL7, NIPAL3, C18orf54, MYH2, CD7,
MYRIP, RASSF6, TMEM255B, SLC22A3, COL6A3, MATN1, CTNNA3, ABCC6, HJV, VWC2, DIPK1B, SIRPA, TBX19, ESR1, IL4R, HDAC11, CASQ2, ACSM4, TERB1, RGS10, SLC5A2, ELMO1, BBS12, PKMYT1, TMEM47,
CNN1, CDH2, TAFA2, MRO, PPP2R2B, HMGN3, IL2RA, ZNF558, GJB1, NRSN1, PAQR8, CPB1, RASGEF1B, UNC80, SLC7A11, KIF27, CTNNA2, GGCT, LRRC36, RCBTB2, AKNAD1, SPTSSB, DCLK3, SH3BP2, CBLN1,
NRXN3, APBA1, RMDN2, GCNT4, NAT14, PDZRN3, CFTR, GCKR, NOTO, SNTG2, SLC10A4, MAS1, THSD1, MFNG, DNAJC5B, ANKS6, QRICH2, GALNT12, CYP39A1, TH, TENT5A, KDR, ARHGAP15, FMO4, UGT8,
TCEAL3, RLN3, KLHL36, KATNAL1, GPR158, USP35, CNTN6, NOD2, NHERF2, ADAMTS3, CYP46A1, TRPA1, SPOCK3, KCNK18, TRIM17, RAPSN, BMPR1B, SPATA24, NAPRT, GABRP, PADI4, FBXL13, OPN3, BDKRB1, TEK,
TSPAN12, POU4F1, CCDC172, NRG3, ANKRD13D, TMEM182, PLEKHB1, ADAD2, IL23R

Decreased expression (788):
AACS, ABCE1, ABHD17C, ABRACL, ACAD9, ACADL, ACADM, ACIN1, ACP1, ACRBP, ACSL6, ACSS2, ACTB, ACTG1, ACTN4, ACTR3, ACTR6, ACVR2B, ADRB3, AFG2B, AGO2, AHNAK, AKIRIN1, ALKBH1, ANAPC10,
ANKH, ANLN, ANXA2, AP1G1, AP2A2, AP2B1, AP3B1, APAF1, APMAP, APOC1, APRT, AQP3, AQP9, ARHGAP1, ARHGAP32, ARL14EPL, ARPC2, ARPC4, ARPC5, AS3MT, ASH2L, ASS1, ATG16L2, ATG4D, ATM,
ATN1, ATP12A, ATP5F1A, ATP5F1B, ATP5F1C, ATP5F1D, ATP5MC1, ATP5MC3, ATP5PB, ATP6V0A4, ATXN10, ATXN7, AUP1, AZIN2, B3GAT3, B3GNT5, B4GALT1, BACE1, BAD, BAG3, BAZ1A, BCAS2, BCCIP, BCL2L14, BCL2L2,
BEND3, BIRC6, BLOC1S2, BLOC1S6, BLTP3B, BRD8, BRI3BP, BRIP1, BRK1, BSG, BTBD1, BTBD18, C11orf58, C12orf75, C14orf119, C16orf89, C19orf33, C1D, C1QBP, C1QTNF4, C6orf132, C6orf62, C9orf40, CAAP1, CACNB3,
CAD, CALCOCO2, CALR, CAMK1, CAP1, CAPG, CAPN1, CAPN5, CASKIN1, CBL, CBS, CBX5, CBX7, CCDC163, CCDC43, CCNT1, CCT2, CCT6A, CCT6B, CD2AP, CD63, CD68, CDC34, CDC42EP1, CDC5L,
CDCA3, CDK19, CDK4, CENPA, CGN, CHM, CHMP4B, CHMP4C, CIAO2A, CIB2, CKMT1B, CLCN3, CLIC3, CLN8, CLPP, CLTA, CMTM7, CNKSR1, CNN2, COMMD5, COPS5, CORO1C, COX8A, COXFA4L3, CPEB2,
CPNE8, CPT1A, CRIP1, CRIP2, CRTAP, CRYAB, CRYBG2, CSE1L, CSF3R, CSNK1G1, CSRP1, CSTB, CTC1, CTNNA1, CTSA, CTTN, CYB5R1, CYP2S1, CYSTM1, DCTN1, DDAH1, DDB1, DDX17, DDX20, DDX5,
DDX52, DECR2, DGKA, DHCR24, DHX15, DHX9, DIS3, DKKL1, DMKN, DNAJC25, DNAJC5, DR1, DSG2, DSTN, DUSP11, EBP, ECHDC2, EEF1A1, EEF1AKMT1, EEF1G, EEF2, EFHD2, EFS, EIF3A, EIF3F,
EIF3H, EIF4A1, EIF4B, EIF4EBP1, EIF4EBP2, EIF4G2, EIF5, ELF3, ELF4, ELOVL6, EMC1, EMC4, EML2, ENAH, ENPEP, ENTPD7, EPCAM, EPHB3, EPN3, ERBB3, ERBIN, ERF, ERH, ESRP2, ETF1,
ETFB, EVA1A, EWSR1, EXOC5, F2RL1, FAM13B, FASLG, FASTKD4, FBL, FBXO15, FGFR2, FKBP4, FLVCR2, FMR1NB, FOLR1, FOXRED1, FRRS1, FRRS1L, FSTL3, FTL, FUCA2, FXYD4, FZR1, G3BP1, GAB1,
GABPA, GABPB2, GAK, GANAB, GAPDH, GAPVD1, GARS1, GATA6, GBA1, GCA, GCNT1, GCSH, GDAP2, GGNBP2, GHITM, GJB3, GJB5, GLA, GLB1, GLDC, GLIPR2, GLOD4, GLS, GLUL, GNA15,
GNAI2, GNB1, GNG2, GOLT1B, GOT1, GPAT3, GPATCH4, GPR161, GPRC5A, GPX1, GPX2, GPX4, GRHL2, GRPEL1, GSN, GSS, GSTO1, GTF2H1, GTF3C6, GUK1, GZMM, H3C13, HADH, HAPLN4, HCFC1,
HDAC6, HDGF, HELZ, HEXB, HEXIM1, HIBCH, HIP1, HIPK1, HK2, HMGN5, HNRNPAB, HNRNPH1, HNRNPM, HNRNPU, HNRNPUL1, HOMER3, HPDL, HSD17B6, HSP90AB1, HSPB1, HSPB2, ID2, IDE, IDH3B, IGF2BP1,
IL17RE, IL6R, ILF2, INSIG2, IPO11, IQGAP1, IRF6, IRGQ, ISG20L2, IST1, ITGA5, ITPA, JADE1, JMJD1C, KATNA1, KCNK6, KCNU1, KCTD9, KDM3A, KDM5A, KDM5B, KDSR, KHDC4, KIAA2013, KIF5B,
KIFC2, KLF5, KLF8, KLHL7, KLK7, KMT2E, KMT5A, KMT5B, KNOP1, KPNA1, KPNA4, L1TD1, LAMA5, LARP1, LARS2, LASP1, LCP1, LDOC1, LEMD3, LGALS1, LGALS8, LIF, LIG1, LIMA1, LIMS1,
MACROH2A1, MAK16, MAN1A2, MAN2B1, MAP1LC3B, MAP3K3, MAP4K3, MARCKSL1, MAT2A, MBNL3, MCCC2, MCL1, MDH2, MDN1, MFGE8, MICOS13, MIEN1, MIER1, MNMIP1, MOB3B, MORF4L1, MPDU1, MPP7, MPPE1, MPV17L2,
MPZL2, MPZL3, MRAS, MRPL13, MRPL20, MRPL23, MRPS24, MTCH2, MTF2, MTM1, MTMR1, MYH9, MYL12B, MYORG, NAA25, NAGA, NCAPD2, NCBP1, NCOR1, NDRG1, NDRG3, NDUFA7, NDUFS1, NDUFS6, NFATC2IP,
NFATC3, NFE2, NFE2L2, NFYB, NHERF1, NHERF4, NHSL3, NIBAN1, NID1, NIPA2, NKTR, NME4, NOCT, NOP56, NPAT, NPEPPS, NPL, NPPB, NR2C2, NRAS, NSMAF, NUDCD2, NUDT21, NXPE3, NYNRIN,
OLA1, ORMDL2, OSTN, OXLD1, OXSR1, P2RX3, P2RY14, P4HA2, PA2G4, PABIR2, PABPC1, PABPN1, PANK3, PAPLN, PAPOLA, PARP2, PARVB, PAWR, PBRM1, PCBP1, PCBP4, PCF11, PDHB, PDS5A, PEPD,
PEX5L, PFN1, PGM1, PI4K2B, PIDD1, PIEZO1, PIP5K1A, PKNOX1, PLA2G10, PLAC1, PLAC9, PLCD1, PLEC, PLEKHA7, PLEKHF2, PLET1, PLP2, PLPBP, PLTP, PMM1, PMVK, PNPLA8, POLR2M, POLR3G, PPCS,
PPP1CB, PPP1R3B, PPP2CB, PPP4R3A, PPRC1, PRELID2, PREP, PRKCG, PRKCZ, PRKX, PRPS1, PRR11, PRR12, PRR5, PRXL2B, PSMA1, PSMA5, PSMA6, PSMD11, PSMD13, PSMD3, PTBP3, PTCD3, PTEN, PTGR1,
PTGR2, PTP4A1, PTPMT1, PUM1, PURB, PWP1, PYGM, QRSL1, RAB17, RAB19, RAB1A, RAB20, RAB5A, RABGEF1, RABGGTB, RACK1, RAD21, RALGAPA2, RANBP10, RANGAP1, RASGRP4, RASSF7, RASSF8, RBBP6, RBM39,
RBM47, RBM5, RBMS1, RC3H2, RCOR3, REN, RENBP, RETSAT, REXO2, RFK, RFLNB, RHBDL2, RHOA, RHOC, RHOD, RINL, RLF, RNF11, RNF13, RNF208, ROGDI, RPL10A, RPL13, RPL13A, RPL18,
RPL19, RPL24, RPL27, RPL3, RPL36, RPL4, RPL8, RPL9, RPLP1, RPLP2, RPN2, RPRD1B, RPS19, RPS2, RPS27A, RPS5, RPS6KB2, RPSA, RRAGD, RRBP1, RRM1, RRM2, RSRC2, RSRP1, RTN4,
RYR1, S100A10, SACK1H, SATB2, SBNO1, SCARB2, SCP2, SELENOI, SEPTIN2, SERTAD1, SET, SGPL1, SGPP1, SH2D4A, SH3BP1, SH3BP5, SH3TC1, SIKE1, SLC25A21, SLC25A3, SLC25A4, SLC25A5, SLC26A1, SLC26A3, SLC2A3,
SLC2A8, SLC34A2, SLC35E1, SLC35E2B, SLC35G1, SLC38A6, SLC39A4, SLC44A1, SLC49A4, SLC4A11, SLC5A11, SLC66A3, SLC6A14, SLC7A6, SLC8B1, SLMAP, SLTM, SMARCC1, SMC2, SMG1, SMG5, SMNDC1, SMPD2, SMPDL3A, SNRNP48,
SNRPB, SNX1, SNX2, SNX3, SNX5, SOD2, SPAG9, SPEN, SPI1, SPINT2, SPRYD4, SQLE, SRI, SRP72, SRR, SRSF11, SRSF3, SSR1, ST14, ST6GALNAC2, ST6GALNAC4, ST7L, STARD10, STRAP, STRN3,
STX3, SUZ12, SYCN, TACSTD2, TAGLN2, TATDN1, TBC1D10C, TBC1D12, TBC1D2, TBC1D24, TBCE, TBL1XR1, TBX3, TDG, TDRP, TEAD4, TES, TET2, TFAM, TFCP2L1, TFEB, THOC3, TINAGL1, TJP2, TJP3,
TLE4, TM9SF3, TMEFF1, TMEM125, TMEM129, TMEM139, TMEM144, TMEM18, TMEM256, TMEM259, TMEM263, TMEM41B, TMEM45B, TMEM82, TMOD3, TMPPE, TNPO3, TNRC6A, TNS3, TOMM20, TOMM5, TOMM70, TPM1, TPM4, TPP1,
TRA2A, TRAK2, TRIB1, TRIM25, TRIML2, TRIP13, TTC9, TTLL12, TTLL3, TTYH2, TUFT1, TYRO3, U2SURP, UBA5, UBALD2, UBAP1L, UBE2L3, UBE2Q2, UBR3, UBTF, UCN, UFD1, UGCG, UQCR10, UQCRC1,
UQCRFS1, URM1, USP14, USP22, USP48, VANGL1, VAPA, VASP, VDAC2, VEZT, VHL, VILL, VMP1, VNN1, VPS54, WDR3, WDR45B, WDR74, WDR77, WFDC2, WNT3A, WNT6, WNT7B, WSB1, WTAP,
XPNPEP1, XPOT, YARS1, YBX1, YY1, ZC3H11A, ZC3H7A, ZFP42, ZMIZ1, ZMPSTE24, ZNF180, ZNF704, ZYX

Gene set: GSE127790_5_v_2_zcchc8_mouse
wt icm strain bdf1 inner cell mass blastocyst /variation wild type vs ko gv strain bdf1 oocytes /variation zcchc8 (RummaGEO, )
Study: GSE127790
Link: https://rummageo.com/term-search?q=GSE127790
